Set: MICALL2
Organism: Homo sapiens
Source: Harmonizome dataset CM4AI KOLF21J CRISPRi Gene Perturbation Atlas
Set type: gene perturbation
Association: gene-gene perturbation associations by differential expression of gene A following perturbation of gene B
Measurement: gene expression by RNA-seq
MICAL-like 2.  (NCBI Entrez Gene Database, 79778)

Increased expression (263):
SRL, OR2AG1, GJB3, GRIA2, TNFSF10, FLI1, ADAD2, GIMAP4, SPINT3, FBLN5, LYZL6, TRIM72, DUSP10, ZBTB42, TCHH, TSSK4, HRH1, CD5, FAM167A, CHRNG, ENTHD1, PPBP, TNFRSF6B, TRIM15, MUC6,
HORMAD2, UNC45B, RFPL2, MYO1A, NMUR2, SLC22A7, ALDH8A1, DDX53, FGF9, RNASE9, NPC1L1, IRX5, LANCL3, TMEM215, ATOH8, GNRHR, S100A9, FAM221B, CA7, C3orf22, B3GALT2, C1orf146, KHDC3L, KCNE2, MEIKIN,
CX3CR1, SHD, GNG13, TMEM213, LOC124906892, PMIS2, ANGPTL8, SLC7A13, PTH1R, MCHR1, CLDN14, ACTA2, MYZAP, LY6K, GCSAM, MS4A5, GK3, TBXT, JAML, SPMAP2L, SPMIP11, OR56B2, CIMIP2A, AGA-DT, REELD1,
LOC124904411, IQCN, IHO1, GSTT4, CCDC190, ASIC3, NPIPB8, MAG, DAO, EDAR, NXPE1, PCDHB10, PCDHA3, CPNE4, FPR1, ZNF98, SLC22A14, SYCP2, FAM78A, SCN10A, MEOX2, GDF9, GPR83, LRRC73, LRRC71,
PABPC1L2B, OVOL1, CCR9, C1QL4, MSX1, NR1I3, CD79A, MBL2, PADI4, TRIM50, RDH8, GNA15, SCNN1B, TMEM132E, CCL25, PCDHGB5, SMIM22, MORN5, ZP2, ESAM, RBM20, PENK, IL12A, CA5A, FLRT3,
VSTM1, MRLN, NLRC3, FAM209A, AGXT2, PRR23A, LYL1, KAZALD1, RRH, C2orf66, ISL2, ANKRD61, CTAGE9, P2RX1, ETNPPL, OTC, ZNF843, LCNL1, PFN4, ALDH3A1, MYF5, ANXA8L1, PATE1, CXorf49C, CAMK2B,
RERGL, TTC22, TMEM45B, GOLGA8M, BHLHA15, LAMP5, PTH2, IL10RA, SNTN, TTC36, FRMPD1, FGF16, MSMP, C9orf57, CARD6, C22orf31, MAEL, TGM1, NUTM2A, GPR149, OR52N2, ZNF534, LRRC24, DEFB134, ZNF831,
TAGLN3, ALMS1, PTPN11, SERPINI2, C6orf163, FERMT3, DOCK10, STK39, SPDL1, NUDCD2, TENT5A, IGFL4, CPOX, PNPLA7, MDP1, ZNF839, GCHFR, USP14, COL9A1, AGO4, PCNA, RAD9B, SYT15B, ENTPD6, ARF3,
FAM124B, PKD2, SLC9C2, XK, FCN3, PPP1R35, NPIPB5, TMEM102, CXCL3, FGFR4, MTPN, TNFAIP1, TMEFF2, RTKN, OR2F1, SCG2, B3GNT9, CASQ1, TPTE2, SP6, PIGW, ACSM6, VOPP1, DUS1L, NACC1,
TALDO1, ACSBG1, HDAC4, ANKIB1, KCNN3, HPF1, GEMIN5, ANKS1B, VRK1, FBXW10B, TASOR, PSMD7, TWF2, DMXL1, RPP14, CHPF2, ANKRD36B, DTX3, TGIF2, ZNF385B, MECP2, ZNF250, SRRM4, SMCO2, TCEAL4,
URB2, DLGAP4, CHRM3, DIO1, SERPINF2, RASGRP3, PLEKHD1, CLDN18, NYAP1, CD86, ZNF473, GUCA1B, WDR44

Decreased expression (138):
- FYB2 (FYN binding protein 2)
- SNPH (syntaphilin)
- C2orf80 (chromosome 2 open reading frame 80)
- KCNIP2 (potassium voltage-gated channel interacting protein 2)
- ZNF324 (zinc finger protein 324)
- MYO16 (myosin XVI)
- ATG4A (autophagy related 4A cysteine peptidase)
- ATP1A4 (ATPase Na+/K+ transporting subunit alpha 4)
- NWD1 (NACHT and WD repeat domain containing 1)
- RNASEL (ribonuclease L)
- SNAI2 (snail family transcriptional repressor 2)
- GALNT9 (polypeptide N-acetylgalactosaminyltransferase 9)
- IL17D (interleukin 17D)
- MST1R (macrophage stimulating 1 receptor)
- SYTL5 (synaptotagmin like 5)
- CACNA2D4 (calcium voltage-gated channel auxiliary subunit alpha2delta 4)
- RAB3IL1 (RAB3A interacting protein like 1)
- IL17RD (interleukin 17 receptor D)
- ADTRP (androgen dependent TFPI regulating protein)
- SLC46A2 (solute carrier family 46 member 2)
- TENT5D (terminal nucleotidyltransferase 5D)
- DNAAF8 (dynein axonemal assembly factor 8)
- HEYL (hes related family bHLH transcription factor with YRPW motif like)
- PLCZ1 (phospholipase C zeta 1)
- XKRX (XK related X-linked)
- HNF1B (HNF1 homeobox B)
- CLDN23 (claudin 23)
- FOXI3 (forkhead box I3)
- SCIMP (SLP adaptor and CSK interacting membrane protein)
- B4GALT6 (beta-1,4-galactosyltransferase 6)
- STYK1 (STY kinase 1)
- NR1I2 (nuclear receptor subfamily 1 group I member 2)
- CD48 (CD48 molecule)
- CTBS (chitobiase)
- RAET1E (retinoic acid early transcript 1E)
- ZNF326 (zinc finger protein 326)
- FNIP1 (folliculin interacting protein 1)
- COL11A2 (collagen type XI alpha 2 chain)
- KLK7 (kallikrein related peptidase 7)
- ITGA10 (integrin subunit alpha 10)
- ITGA11 (integrin subunit alpha 11)
- CHST13 (carbohydrate sulfotransferase 13)
- STAB2 (stabilin 2)
- ABCG8 (ATP binding cassette subfamily G member 8)
- RAD51AP2 (RAD51 associated protein 2)
- CFP (complement factor properdin)
- HHIP (hedgehog interacting protein)
- CNNM2 (cyclin and CBS domain divalent metal cation transport mediator 2)
- RNASET2 (ribonuclease T2)
- SPRYD3 (SPRY domain containing 3)
- ZNF362 (zinc finger protein 362)
- PLCL1 (phospholipase C like 1 (inactive))
- TAB3 (TGF-beta activated kinase 1 (MAP3K7) binding protein 3)
- CSNK1G3 (casein kinase 1 gamma 3)
- LSM11 (LSM11, U7 small nuclear RNA associated)
- SHFL (shiftless antiviral inhibitor of ribosomal frameshifting)
- GUCY2C (guanylate cyclase 2C)
- TRIM54 (tripartite motif containing 54)
- IGSF23 (immunoglobulin superfamily member 23)
- FBXO41 (F-box protein 41)
- CEPT1 (choline/ethanolamine phosphotransferase 1)
- CDK9 (cyclin dependent kinase 9)
- ZNF551 (zinc finger protein 551)
- SLC26A11 (solute carrier family 26 member 11)
- RNF14 (ring finger protein 14)
- DHDH (dihydrodiol dehydrogenase)
- SULT1A3 (sulfotransferase family 1A member 3)
- RGPD6 (RANBP2 like and GRIP domain containing 6)
- CYP2J2 (cytochrome P450 family 2 subfamily J member 2)
- CYP4X1 (cytochrome P450 family 4 subfamily X member 1)
- FLYWCH1 (FLYWCH-type zinc finger 1)
- DUSP1 (dual specificity phosphatase 1)
- EPHX4 (epoxide hydrolase 4)
- UQCC4 (ubiquinol-cytochrome c reductase complex assembly factor 4)
- HPN (hepsin)
- BMP7 (bone morphogenetic protein 7)
- MICALL2 (MICAL like 2)
- MYO3B (myosin IIIB)
- SOCS5 (suppressor of cytokine signaling 5)
- DYNLRB1 (dynein light chain roadblock-type 1)
- CDC34 (cell division cycle 34, ubiquitin conjugating enzyme)
- APOBEC3B (apolipoprotein B mRNA editing enzyme catalytic subunit 3B)
- ZNF343 (zinc finger protein 343)
- SREBF1 (sterol regulatory element binding transcription factor 1)
- TMEM200C (transmembrane protein 200C)
- CSKMT (citrate synthase lysine methyltransferase)
- ZNF233 (zinc finger protein 233)
- BCAN (brevican)
- ADAR (adenosine deaminase RNA specific)
- SNX10 (sorting nexin 10)
- CHST11 (carbohydrate sulfotransferase 11)
- R3HDM1 (R3H domain containing 1)
- SUMO3 (small ubiquitin like modifier 3)
- SLC5A10 (solute carrier family 5 member 10)
- NUDT19 (nudix hydrolase 19)
- HIPK1 (homeodomain interacting protein kinase 1)
- PRSS27 (serine protease 27)
- LINC02762 (long independently transcribed non-coding RNA 2762)
- CEACAM1 (CEA cell adhesion molecule 1)
- RMDN3 (regulator of microtubule dynamics 3)
- SREK1IP1 (SREK1 interacting protein 1)
- PCDH19 (protocadherin 19)
- SUV39H1 (SUV39H1 histone lysine methyltransferase)
- PRMT9 (protein arginine methyltransferase 9)
- DCAF7 (DDB1 and CUL4 associated factor 7)
- ATP5MC1 (ATP synthase membrane subunit c locus 1)
- FPGS (folylpolyglutamate synthase)
- XYLT1 (xylosyltransferase 1)
- STXBP5L (syntaxin binding protein 5L)
- COL5A3 (collagen type V alpha 3 chain)
- RFX3 (regulatory factor X3)
- UBE2A (ubiquitin conjugating enzyme E2 A)
- LRRC42 (leucine rich repeat containing 42)
- TMF1 (TATA element modulatory factor 1)
- ANAPC5 (anaphase promoting complex subunit 5)
- PILRB (paired immunoglobin like type 2 receptor beta)
- PPP4R3B (protein phosphatase 4 regulatory subunit 3B)
- C19orf73 (chromosome 19 open reading frame 73)
- CUL4B (cullin 4B)
- CNTROB (centrobin, centriole duplication and spindle assembly protein)
- ZNF513 (zinc finger protein 513)
- PMEL (premelanosome protein)
- GSTM3 (glutathione S-transferase mu 3)
- EMC8 (ER membrane protein complex subunit 8)
- ECH1 (enoyl-CoA hydratase 1)
- CAMSAP1 (calmodulin regulated spectrin associated protein 1)
- VPS4A (vacuolar protein sorting 4 homolog A)
- SAMSN1 (SAM domain, SH3 domain and nuclear localization signals 1)
- VPS8 (VPS8 subunit of CORVET complex)
- TSR3 (TSR3 ribosome maturation factor)
- CHRDL1 (chordin like 1)
- RAB11A (RAB11A, member RAS oncogene family)
- MYO15B (myosin XVB)
- ZBTB24 (zinc finger and BTB domain containing 24)
- FNDC10 (fibronectin type III domain containing 10)
- PDCD2 (programmed cell death 2)
- TRPV2 (transient receptor potential cation channel subfamily V member 2)
- FOS (Fos proto-oncogene, AP-1 transcription factor subunit)
